Gene set: Iproniazid-46 mg/kg in Water-Rat-Brain-3d
Species: Rattus norvegicus
Database: Enrichr library DrugMatrix
Set type: genes differentially expressed in rat or human cells and tissues after a compound
Resource: https://ntp.niehs.nih.gov/drugmatrix/

Up-regulated or higher (279):
Arl2bp, Nptn, Tcf4, Dab2ip, Zfx, Rpl10, Rfk, Phpt1, Asic3, Ldha, Kmt2c, Rtl8a, Ergic1, Tuba1b, Ptcd3, Rere, Trak1, Wbp2, Fam174a, Sub1, Rack1, Trappc13, Reln, Nrep, Ankrd13c,
Cnksr2, Plcb1, Rmi1, Cxxc5, Gabbr1, Slc25a3, Cnp, Inhbe, Prkci, Nedd4, Gdf1, Use1, Sf3b3, Elmod1, Fem1b, Son, Shank3, Eif5, Sdcbp, Mat2b, Cbln1, Secisbp2l, Kifap3, HIAT1, C1qbp,
Abca2, Irf2bpl, Pgap6, Ufsp2, Map1a, Vsnl1, Afg3l2, Glcci1, Actr10, Cbs, Dlat, Rheb, Adnp, Txn1, Mag, Klhl7, Ndel1, Rims1, Akt1, Slc9a6, Popdc2, Sympk, Sorbs1, Tsen34, Aldoc,
Mast3, Dennd5a, Cs, Scn1a, Zfc3h1, Pfdn1, Asic2, Hprt1, Snx5, Marchf6, Pecr, Igfbp5, Herc3, Rhot1, Hspe1, Exosc4, Dpf1, Septin4, Nek7, Tprg1l, Fos, Mcm3ap, Fth1, Serpini1, Pkp4,
Gpr88, Etnk1, Scn3b, Bckdhb, Pan3, Axin1, Glod5, Pgm2l1, Nlgn2, Zwint, Slc12a2, Snx3, Ptgds, Selenom, Stard7, Ppfibp1, Tob2, Zfp180, Brox, Slu7, Fam193a, Acly, Arpp21, Bsn, Npm1,
Pip5k1c, Purg, Eif4g2, Kank1, Atp5mf, Ltap1, Gng3, Large1, Tmem65, Hmga2, Dbndd2, Rbbp7, Pabir1, Phb2, Elmo2, Rnase4, Wsb2, Tfrc, Lrrc57, Cltc, Ssx2ip, Inpp5a, Laptm4b, Atp6ap2, Cspg5,
Syt4, Maob, Prdx2, Slc12a5, Dync1li2, Scn1b, Shprh, Enc1, Chst10, Uba2, Ankrd10, Syngr3, Timm23, Nme2, Sf3b2, Tpd52l1, Itga7, Neurod1, Ttc19, Tfg, Zc3h15-ps3, Coq3, Pgam1, Dyrk2, Mxd4,
Ivns1abp, Btbd3, Map3k12, Hnrnpm, Vmp1, Adora3, Napg, Zfp330, Septin6, Mbp, Astn1, Syne1, Synj1, Srsf11, Cox5a, Armcx2, Iars1, Tmem59l, Snrpel1, Zfp142, Mdh1, Atp5mc3, Rap1gap, Usp14, Tspan3,
Vegfa, Tmed7, Nefm, Ly6h, Fam237a, Itm2c, Klhl5, Slc6a1, Psma2, Tmem50a, Rdh14, Cd63, Tpt1, Rab6a, Atp5pb, Msl2, Tcp1, Uhrf2, Trim2, Lsm14a, Atp6v1a, L1cam, Tmed9, Fam107a, Cnn3,
Pon2, Efr3a, Clns1a, LOC100125365, Atp2b1, Usp33, Hnrnpk, Bcas1, Ptpn11, Nisch, Sptbn1, Dlc1, Pfdn5, Sesn1, Ttyh3, Ccdc47, Spred2, Tm9sf2, Ckap5, Fgfr2, Grin2c, Nifk, Cdipt, R3hdm1, RGD1561181,
Osbpl9, Bex3, Ppp3r1, Myh9, Ipo4, Ankrd46, Uqcrh, Tubb4b, Trim35, Wdr13, Itpa, Calm2, Slc35e4, Hectd1, Fez1, Dync1i2, Kdelr2, Rmnd5a, Dstn, Agpat1, Il16, Bltp1, Map2k1, Arf4, Msl1,
Ddx42, Sec11c, Cfl1, Camk2b

Down-regulated or lower (321):
Lypla2, Pde10a, Csde1, Nudt16, Fhl2, Pgrmc1, Eif3g, Selenow, Rtn1, Acsl3, RGD1563521, Ppp1cc, Nudt4, C20h6orf136, Mgat4b, Nptxr, Pcp4l1, Rab4b, Fam76a, Acap3, Fbxo11, Oxr1, Gng2, Puf60, Nsmf,
Htra1, Kcna2, Psmb3, Prdx1, Cnot8, Mobp, Plpp3, Bcas2, Smim48, Gsta2, Map1b, Isyna1, Pebp1, Akr1b1, Nsa2, Rpl12, Adra2b, Grin1, Rps20, Bnip3l, Ppp1r21, Tmem256, Sort1, Hspa5, Cdc50a,
Acta2, Tsc22d1, Tmem222, Copz1, Smad5, Macir, Ift38, Ttc9c, Spetex2gl1, Psmd13, Prph, Psmb7, Tyro3, Hrh3, Cops9, Mif, Gng13, Cox7b, Atp6v0b, Ndufb5, Sccpdh, Anapc2, Usp2, Mvd, Rabl6,
Gpc1, Ypel3, Amfr, Rasl10b, Cmtr1, Bsg, Hddc2, Polr2c, Nrsn1, Plpp6, Tmem214, Ldhal1, Chst2, Txndc15, Arf5, Lrp1, Ctxn1, Ccng1, Sec61a2, Arl2, Habp4, Mrps14, Mrpl43, Ppp1r18, Cdk5,
Gap43, Cstpp1, Marcks, Ndufaf8, Faap24, Mrps35, Gnb1, Rraga, Rita1, Pnck, Srsf5, Nucks1, Cx3cl1, Bmi1, Cldn11, Cplx2, Prelid1, Pdrg1, Ccni, Pts, Ncdn, Terf2ip, Plk2, Mt3, Cbll1,
Dusp3, Manbal, Btf3, Cope, Chtopl1, Ndufa10l1, Urm1, Rac1, Ppp1r9b, Vdac2, Tsc2, Rps10, Faim2, Lamp1, Tollip, Kctd1, Taldo1, Nsf, Syt5, Tmem147, Crym, Isca1, C18h18orf32, Sparc, Brk1,
Ibsp, Ndfip1, Mfge8, Rpl21, Camk2n1, Snapin, Nme1, Alas1, Fdx2, Arpin, Hdac11, Stmn3, Idh3g, Kdm5b, Rps15, Sae1, Rhbdd3, Ywhag, Grm3, Coa5, Sh3bgrl3, Bag6, Entrep3, Id3, Hspa8,
Tmem176a, Syt11, Samm50, Ndufb10, Pld2, Gprc5b, Pkig, Guk1, Hal, Scd2, Ddn, Pdzd11, Anapc11, LOC685548, Atp1b1, Rps8, Rrp7a, Dus1l, Hpca, Slc17a7, Galnt11, Snn, Alcam, Scoc, Nudt16l1,
Penk, Gria2, Fcf1, Ramp1, Klf9, Cacnb3, Cavin3, Mgll, Msmo1, Zmat2, Mob4, Rnd2, Pklr, Ppp1r1b, Ppp1r12c, Trappc2l, Mrfap1, Cox7a2l, Sod1, Plekhb1, Stt3b, Rpl6, Sc5d, Ntm, Rps19,
Tbca, Ctss, Trak2, Blzf1, Prickle3, Cabp1, Atp5f1d, Ddi2, Scp2, Cstb, Atp5po, Ran, Itih3, Sst, Cnpy3, Meg3, Gpm6b, Stmn1, Bap1, Akr1a1, Rps11, Brd2, Elfn2, Hcfc1r1, Rab11b,
Gars1, Gja1, Nudt3, Trappc2, Chmp5, Kifbp, Fkbp1a, Tent4b, Phldb1, Fmnl1, Uqcc2, Fyttd1, Cxcl12, Spop, Gda, Ppp3ca, Dalrd3, Rpl32, Cdk19, Smap2, Atp5mc1, Tpsb2, Baiap2, S100b, Nit1,
Klc1, Nrbp2, Atp6v1c1, Ncald, Snw1, Copb2, Ppp1ca, Arpc1a, Mapk1, Arf3, Cyp51, Ubqln1, Ldhb, Gadd45gip1, Nell2, Mvk, Smim8, Ip6k1, Cox17, Degs1, Slc25a4, Ndufb8, Lrrc7, Stip1, Selenop,
Psmd6, Plp1, Psmd3, Rab3a, Pmvk, Zeb1, Mrps25, Lamtor2, Marcksl1, Negr1, Sncb, Tst, Clu, Apoe, Map2k5, Tnfsf12, Gstp1, Rpl39, St3gal5, Mtpn, Rps6
